Set: CRCGN016_MCF10A.WT.HP_24H:F08
Species: Homo sapiens
Database: Harmonizome dataset Carcinogenome Chemical Perturbation Carcinogenicity Signatures
Description: nitrosoethylmethylamine 33.15 um perturbation at 24 h in MCF10A.WT.HP (Carcinogenome)
Set type: small molecule perturbation
Association: gene-small molecule perturbation associations by differential expression of gene following small molecule perturbation
Measurement: gene expression by L1000 assay

Increased expression (21):
- AGR2 (anterior gradient 2, protein disulphide isomerase family member)
- EAPP (E2F associated phosphoprotein)
- GDPD5 (glycerophosphodiester phosphodiesterase domain containing 5)
- GPER1 (G protein-coupled estrogen receptor 1)
- TBX2 (T-box transcription factor 2)
- CXCR4 (C-X-C motif chemokine receptor 4)
- PDIA5 (protein disulfide isomerase family A member 5)
- TCFL5 (transcription factor like 5)
- RPH3AL (rabphilin 3A like (without C2 domains))
- SNRPD3 (small nuclear ribonucleoprotein D3 polypeptide)
- BACE2 (beta-secretase 2)
- DDIT4 (DNA damage inducible transcript 4)
- APBB2 (amyloid beta precursor protein binding family B member 2)
- DDX1 (DEAD-box helicase 1)
- IGF2BP2 (insulin like growth factor 2 mRNA binding protein 2)
- GSTM3 (glutathione S-transferase mu 3)
- COL9A3 (collagen type IX alpha 3 chain)
- OLFML2B (olfactomedin like 2B)
- SRP54 (signal recognition particle 54)
- RIOK2 (RIO kinase 2)
- EIF2B2 (eukaryotic translation initiation factor 2B subunit beta)

Decreased expression (28):
GRB7, GDF15, SGK1, MPC2, HMG20B, PGAP3, KIF14, IARS2, PIK3C2B, MFSD12, LYPLA1, CD81, SLC4A8, STARD3, GSDMB, UBE2W, COPS7A, CORO1A, GLRX2, TRIM2, ST6GALNAC5, SOX17, ARL2BP, SERPINE1, LYZL6,
TENT4A, SIRPA, MTERF3
